Organism: Homo sapiens
Source: Enrichr library LINCS L1000 Chem Pert
Set type: genes differentially expressed after treatment with a drug or compound
Resource: https://clue.io/

Up-regulated or higher (93):
- TRIM2 (tripartite motif containing 2)
- MAGED2 (MAGE family member D2)
- ITM2C (integral membrane protein 2C)
- PBXIP1 (PBX homeobox interacting protein 1)
- ABLIM1 (actin binding LIM protein 1)
- ATF3 (activating transcription factor 3)
- CFI (complement factor I)
- PDZK1IP1 (PDZK1 interacting protein 1)
- CCDC92 (coiled-coil domain containing 92)
- GATA2 (GATA binding protein 2)
- GSN (gelsolin)
- H2BC12L (H2B clustered histone 12 like)
- CDKN1A (cyclin dependent kinase inhibitor 1A)
- TSPAN31 (tetraspanin 31)
- MYO5C (myosin VC)
- C3 (complement C3)
- LCN2 (lipocalin 2)
- OSR2 (odd-skipped related transciption factor 2)
- SLC67A1 (solute carrier family 67 member 1)
- POLD4 (DNA polymerase delta 4, accessory subunit)
- IGFBP2 (insulin like growth factor binding protein 2)
- RSRP1 (arginine and serine rich protein 1)
- C14orf132 (chromosome 14 open reading frame 132)
- TRIM22 (tripartite motif containing 22)
- NAP1L3 (nucleosome assembly protein 1 like 3)
- KCNJ16 (potassium inwardly rectifying channel subfamily J member 16)
- MAN1C1 (mannosidase alpha class 1C member 1)
- H2BC12 (H2B clustered histone 12)
- CCND2 (cyclin D2)
- PRUNE2 (prune homolog 2 with BCH domain)
- RARRES1 (retinoic acid receptor responder 1)
- SAMD4A (sterile alpha motif domain containing 4A)
- CFB (complement factor B)
- TXNIP (thioredoxin interacting protein)
- ERBB3 (erb-b2 receptor tyrosine kinase 3)
- OBSL1 (obscurin like cytoskeletal adaptor 1)
- NRCAM (neuronal cell adhesion molecule)
- MVP (major vault protein)
- TPP1 (tripeptidyl peptidase 1)
- C1RL (complement C1r subcomponent like)
- GOLGA8A (golgin A8 family member A)
- RAB29 (RAB29, member RAS oncogene family)
- H2BC5 (H2B clustered histone 5)
- APOD (apolipoprotein D)
- HLA-DRA (major histocompatibility complex, class II, DR alpha)
- N4BP2L2 (NEDD4 binding protein 2 like 2)
- LY75 (lymphocyte antigen 75)
- APLP2 (amyloid beta precursor like protein 2)
- GOLGA8H (golgin A8 family member H)
- PROM1 (prominin 1)
- MGP (matrix Gla protein)
- SLC38A1 (solute carrier family 38 member 1)
- CLU (clusterin)
- GOLGA8B (golgin A8 family member B)
- TMT1A (thiol methyltransferase 1A)
- LYN (LYN proto-oncogene, Src family tyrosine kinase)
- PDK4 (pyruvate dehydrogenase kinase 4)
- RNF144A (ring finger protein 144A)
- RBP1 (retinol binding protein 1)
- NEAT1 (nuclear paraspeckle assembly transcript 1)
- PEG3 (paternally expressed 3)
- DLK1 (delta like non-canonical Notch ligand 1)
- RASSF2 (Ras association domain family member 2)
- FOXO4 (forkhead box O4)
- SOD2 (superoxide dismutase 2)
- IFITM1 (interferon induced transmembrane protein 1)
- LOC728855
- C6orf62 (chromosome 6 open reading frame 62)
- PLAGL1 (PLAG1 like zinc finger 1)
- CST3 (cystatin C)
- TNFSF10 (TNF superfamily member 10)
- GBP2 (guanylate binding protein 2)
- GRN (granulin precursor)
- H2AC6 (H2A clustered histone 6)
- CD74 (CD74 molecule)
- HLA-DRB1 (major histocompatibility complex, class II, DR beta 1)
- GRAMD2B (GRAM domain containing 2B)
- PLAAT4 (phospholipase A and acyltransferase 4)
- RNASET2 (ribonuclease T2)
- ASS1 (argininosuccinate synthase 1)
- SAT1 (spermidine/spermine N1-acetyltransferase 1)
- ALDH1A1 (aldehyde dehydrogenase 1 family member A1)
- IDS (iduronate 2-sulfatase)
- EPS8 (EGFR pathway substrate 8, signaling adaptor)
- KIAA0485
- ZMAT3 (zinc finger matrin-type 3)
- SOBP (sine oculis binding protein homolog)
- OPTN (optineurin)
- TMOD1 (tropomodulin 1)
- COL14A1 (collagen type XIV alpha 1 chain)
- TNFAIP2 (TNF alpha induced protein 2)
- TSC22D3 (TSC22 domain family member 3)
- AOX1 (aldehyde oxidase 1)

Down-regulated or lower (37):
- ANP32E (acidic nuclear phosphoprotein 32 family member E)
- AQP3 (aquaporin 3 (Gill blood group))
- AURKA (aurora kinase A)
- AURKB (aurora kinase B)
- CCNA2 (cyclin A2)
- CDC25A (cell division cycle 25A)
- CDC42 (cell division cycle 42)
- CDC6 (cell division cycle 6)
- CEACAM5 (CEA cell adhesion molecule 5)
- CEACAM6 (CEA cell adhesion molecule 6)
- CTSZ (cathepsin Z)
- CYB5A (cytochrome b5 type A)
- DTL (denticleless E3 ubiquitin protein ligase adapter)
- EIF5 (eukaryotic translation initiation factor 5)
- GINS2 (GINS complex subunit 2)
- GPRC5A (G protein-coupled receptor class C group 5 member A)
- HAS2 (hyaluronan synthase 2)
- HES1 (hes family bHLH transcription factor 1)
- MALL (mal, T cell differentiation protein like)
- MAP7 (microtubule associated protein 7)
- MCM10 (minichromosome maintenance 10 replication initiation factor)
- MICAL2 (microtubule associated monooxygenase, calponin and LIM domain containing 2)
- MME (membrane metalloendopeptidase)
- MMP12 (matrix metallopeptidase 12)
- MYLK (myosin light chain kinase)
- NRGN (neurogranin)
- PDHX (pyruvate dehydrogenase complex component X)
- POLE2 (DNA polymerase epsilon 2, accessory subunit)
- RRM2 (ribonucleotide reductase regulatory subunit M2)
- S100A9 (S100 calcium binding protein A9)
- SFN (stratifin)
- SLC16A3 (solute carrier family 16 member 3)
- SNRNP25 (small nuclear ribonucleoprotein U11/U12 subunit 25)
- SPC25 (SPC25 component of NDC80 kinetochore complex)
- TMEM158 (transmembrane protein 158)
- TPM4 (tropomyosin 4)
- TUBA4A (tubulin alpha 4a)

Gene set: LJP006 A375 24H-NVP-TAE684-0.12
